# LJP005 BT20 24H-dasatinib-10

Organism: Homo sapiens
Source: Enrichr library LINCS L1000 Chem Pert
Set type: genes differentially expressed after treatment with a drug or compound
Resource: https://clue.io/

Up-regulated or higher (35):
ADD3 AKR1C1 APOD BCL6 C6orf62 CCNG2 CEBPD CES1 CITED2 CTSS CXCL10 GCLC GSDMB IGKC KDM3A KLHDC2 KLHL24 MAOA MYLK NID2 NUPR1 PLAAT4 PSMB8 SELENBP1 SELENOP
SLC7A11 TCFL5 TGIF1 TMT1A TNFSF10 TOB1 TRAK2 TSC22D3 VPS13C XBP1

Down-regulated or lower (30):
- ALDH1A3 (aldehyde dehydrogenase 1 family member A3)
- ANXA3 (annexin A3)
- CCND1 (cyclin D1)
- CDC25A (cell division cycle 25A)
- CLTB (clathrin light chain B)
- DUSP4 (dual specificity phosphatase 4)
- EPHA2 (EPH receptor A2)
- FABP7 (fatty acid binding protein 7)
- FOSL1 (FOS like 1, AP-1 transcription factor subunit)
- GPRC5A (G protein-coupled receptor class C group 5 member A)
- ID1 (inhibitor of DNA binding 1)
- IER3 (immediate early response 3)
- ITGB5 (integrin subunit beta 5)
- MICAL2 (microtubule associated monooxygenase, calponin and LIM domain containing 2)
- MYBL2 (MYB proto-oncogene like 2)
- NXN (nucleoredoxin)
- PHLDA2 (pleckstrin homology like domain family A member 2)
- PLOD2 (procollagen-lysine,2-oxoglutarate 5-dioxygenase 2)
- PNP (purine nucleoside phosphorylase)
- SAMD4A (sterile alpha motif domain containing 4A)
- SLC20A1 (solute carrier family 20 member 1)
- SORBS3 (sorbin and SH3 domain containing 3)
- SOX9 (SRY-box transcription factor 9)
- SPP1 (secreted phosphoprotein 1)
- THBS1 (thrombospondin 1)
- TIMP3 (TIMP metallopeptidase inhibitor 3)
- TLCD3A (TLC domain containing 3A)
- TNFRSF11B (TNF receptor superfamily member 11b)
- TPM1 (tropomyosin 1)
- ZW10 (zw10 kinetochore protein)
